# BRD-K15939043

Organism: Homo sapiens
Source: Harmonizome dataset LINCS L1000 CMAP Chemical Perturbation Consensus Signatures
Set type: small molecule perturbation
Association: gene-small molecule associations by differential expression of gene following small molecule perturbation
Measurement: gene expression by L1000 assay

Increased expression (273):
DPM2, SGCA, BBLN, PRMT1, STK16, TULP1, PLA2G10, ABHD8, DECR2, KLF1, GIP, H1-0, SSUH2, IL5RA, RPL3L, NHP2, MAPK4, MRPL23, UROS, ENDOG, RASSF1, DCAKD, RXFP3, DKK1, MTMR12,
CCDC85C, GPR32, TMEM209, SYDE1, ELP5, CFAP410, SLC14A2, PHB2, LMX1B, CHPF, RUVBL2, PEX5, NME4, TEF, LTBR, SHARPIN, GNRH2, MLST8, ARR3, ANO10, SLC1A2, GEMIN7, CDKN2A, SULT1E1, FOXL1,
ZNF711, TMEM160, IL1B, ERGIC3, SCNN1G, HOXD12, EIF2D, WNT8B, NKX2-8, INO80B, FKBP11, NOP14, SSTR5, SLC66A2, SRPX2, RPL36AL, UBE2M, TBC1D22A, SPPL2B, LRIT1, OR2H2, VWA7, ENTPD2, BCAS3, THOC6,
PRDM11, HMBS, REXO4, RFX2, EPHA7, PPP3R1, MPV17, HOXA6, ARHGEF10, BCL2L1, DDX31, BCL2L11, COQ4, CHKA, CDKN2B, NXN, NUBP2, SSX3, HYDIN, EYA4, ACBD4, COMMD4, MBL1P, NAA80, TIMM13,
GFER, RAB30, BOK, LBX1, ZNF593, ADGRE5, SLC39A1, SPHK1, BPY2, TXNDC15, ASMT, SLC19A1, AP5S1, CD3G, ANKRD28, DBP, PACS2, SAP30BP, PTPA, GCAT, CUEDC2, VPS37B, NFKBIE, DACH1, S100P,
FBXL8, FGF6, NOC4L, UBAC1, LSM4, STK24, AIMP2, ODAM, UTP20, HS1BP3, GPX1, CYP27A1, AVP, PRRG2, NCAPH2, DIO2, DHRS12, PRR7, CDX4, MAP3K19, PTDSS2, ANGPTL7, BOP1, URM1, KRT33A,
FLAD1, CPLX2, SLC39A4, MRPL28, DDA1, SCNN1D, C3orf52, TAPBPL, PRLR, NAGPA, TRIM46, SCAND1, KXD1, UBTD1, MMP17, NEUROG1, TAL1, LCT, UBXN1, GRIN2D, GMPPA, OBSCN, PNKP, TPSG1, ZNHIT2,
RBBP9, NLE1, GRWD1, C22orf31, SSNA1, NTN3, DRG2, MAP3K10, GTF3A, OTUD7B, CGA, CYBA, NPAS1, TNFRSF10C, CHPT1, SOX21, FSTL4, C12orf43, CHD1, HYI, IL4, SNCA, FN3K, DNAJB2, GPR135,
POLR2J2, DUX4L8, RRAS, CD1E, ZBTB32, HHIPL2, PDGFA, MXD4, SORBS3, C2CD2, ONECUT2, COPE, IFI30, RYR3, KCNE1, MBD3, BSG, HTR7, PRMT7, PRDX2, CRYBB2, ZNF771, PTGES, ABO, HSPBP1,
P2RX2, ANKRD40, RHBDD3, DDN, WDR1, KCNAB3, PDE4D, EIF4EBP1, ABHD14A, IKZF4, SNTG2, ZNF428, GPRC5A, HEYL, ZNF79, CHRNA9, LILRP2, GBX2, CRADD, HBQ1, SLC25A6, TIMM10, HACD3, GPR37L1, GPR39,
MYF6, TWNK, GFI1B, TXN2, ACP6, GADD45GIP1, GDF2, PDLIM4, RCBTB2, LETM1, RPL13P5, ST6GALNAC4, BAG1, FGF8, CHRNB1, SMPD2, SLC13A2, B9D1, MAST4, EPAS1, SMYD5, NOP2, BTNL3

Decreased expression (206):
TOP2A, EFCAB14, PGRMC1, FBXL5, EIF4A2, ACAP2, SYPL1, SLC35A1, API5, ZNF451, MSH6, DHX9, ICMT, BCHE, RCOR1, TDP2, FEM1B, PLPPR1, NASP, SACM1L, MFN1, ENGASE, MCM2, C14orf132, SYNRG,
CPNE3, GSPT2, BUB1B, RAB33A, RALYL, PRKAR1A, WASHC5, BTN2A1, HADHB, ZNF671, SEC62, ZNF146, AVL9, CUL4B, MED1, MCCC1, PLAGL1, HNRNPH3, WDR26, RAB2A, ALDH9A1, MBNL1, EMC2, CTR9, C6orf62,
TERF1, MYO9A, HIBCH, CDC5L, CAND1, ZFP36, TWF1, LARP4, CLEC4M, CYLC1, ELAVL4, MSRA, DMXL1, GSDMB, C2, TMED5, RAB22A, IGF2R, SCUBE3, XPO1, GMNN, AHCYL1, DCPH1, LRP12, ZSCAN9,
VPS4B, GLS2, SS18L1, WLS, SNX13, PRSS16, APPBP2, NEMF, COPB1, ATAT1, CEACAM1, NSF, CRKL, ZNF302, PID1, TRIM27, ZDHHC11, CPT1A, AKTIP, SELENOP, YES1, CBX1, OSBPL11, MED23, CWC25,
ZBED5, MMUT, VAMP7, ZFPM2, ACTL6A, CDK14, KCND2, RAB17, USO1, TYW2, CSAD, WT1, PLAAT1, PHKB, GABBR1, LEPROTL1, AK4, PLSCR4, KIDINS220, MAP3K4, DICER1, MFSD1, DEFB1, GRB14, DDX5,
ATP5PB, MPZL1, ATP10D, CMTM6, DHX29, GHR, SYF2, AP5M1, STMN1, EHD3, ESYT1, CHTOP, STXBP3, LRRC31, COX6C, PLCL2, YEATS2, AKAP11, VSNL1, ATP6AP2, BLCAP, GCC2, ALAS1, SMC4, ZNF701,
ZNF529, HNRNPA3, DHX16, PPP1R12A, RAD21, ANKRD46, ELMO2, STX16, DKFZP586I1420, SCAMP1, COPB2, SYT13, RESF1, BAHD1, SEC24D, TOB1, HPS5, NF1, GOLGA8H, RHOT1, MBTPS1, HSPA4L, MOB1A, FOXO4, CBX5,
NCOA6, GGNBP2, PIGN, HABP2, JAK1, SDHB, APP, TRIM26, ZXDC, ATMIN, RNF139, HLX, TBK1, RPL30, CLEC4E, ITIH4, TIA1, APOL1, LONP2, YTHDF2, SRPK1, TP53BP1, TBCB, BTN3A3, TMEM50A,
THUMPD1, TAF7, BAZ1A, SNAP91, RAP1A, ADCYAP1
